# CPC006 HA1E 24H-y27632-4.0

Organism: Homo sapiens
Source: Enrichr library LINCS L1000 Chem Pert
Set type: genes differentially expressed after treatment with a drug or compound
Resource: https://clue.io/

Up-regulated or higher (49):
ECPAS, ATP6V0A1, DBP, IDUA, TAPBPL, NPDC1, NFKBIB, RBKS, CDH3, KRT4, SPICE1, CYCS, IL12A, IDS, CYP1A2, NPEPL1, YIPF1, MAPK1IP1L, ABI2, KIAA0319L, LOC440434, SIGLEC8, IGHMBP2, MPZL1, SYTL2,
KRIT1, CEP97, KCNQ2, KLRC3, PRPF4, REEP4, DIPK2B, NEMP1, ALG8, TRAM2, NRIP3, ADAP1, LMAN2L, NRP2, PRDM16, INTS9, XPNPEP2, NCAPD2, ATP6V1E1, PRDM10, BCL6, ITPR1, KAT8, DDX19A

Down-regulated or lower (31):
ABCC6, ACACA, ACYP2, ADCY2, ADGRB1, AKR1C1, ALDH9A1, AP1S1, AP1S2, ARHGAP15, ARID1A, ATG3, ATP9B, B4GALT7, BAHD1, BCL2, CACNB1, CACNG4, CASP1, CATSPERG, CEP85, CHD7, CNOT8, DNAL4, DPT,
GOLGB1, HTR3A, REX1BD, UBR5, ZSCAN18, ZSCAN2
